# AC-53-OM41_10uM

Organism: Homo sapiens
Source: Harmonizome dataset NIBR DRUG-seq U2OS MoA Box Gene Expression Profiles
Set type: drug perturbation
Association: gene-drug perturbation associations by differential expression of gene following drug perturbation
Measurement: gene expression by RNA-seq

Dose=10uM, Prucalopride, 5-HT4 Agonists targeting HTR4 (Novartis, 3052762)

Increased expression (4):
- MT2A (metallothionein 2A)
- ATP6V0B (ATPase H+ transporting V0 subunit b)
- KRT18 (keratin 18)
- TIMP1 (TIMP metallopeptidase inhibitor 1)

Decreased expression (5):
SCD, FDFT1, LPIN1, ACTG1, AP1M2

Link: https://pubchem.ncbi.nlm.nih.gov/compound/3052762
